# GSE115542_2_v_3_digoxin_human

Organism: Homo sapiens
Source: Harmonizome dataset RummaGEO Drug Perturbation Signatures
Set type: drug perturbation
Association: gene-drug perturbation associations by differential expression of gene following drug perturbation
Measurement: gene expression by RNA-seq

icb 1078mb 18343 control s9 brain group 4 disease state medulloblastoma vs icb 2555mb 21659 digoxin bio s14 brain treat group 3 disease state medulloblastoma (RummaGEO, )

Increased expression (1441):
ABCC5, ABCD3, ABCE1, ABCF1, ABRAXAS1, ACAA2, ACADVL, ACBD3, ACOT11, ACTG1, ACTL6A, ADAM15, ADAM9, ADAR, ADCY5, ADCY7, ADCYAP1, ADORA1, ADRA2A, ADRA2C, ADSL, ADSS2, AGO2, AGPAT1, AGPAT5,
AHCTF1, AHCY, AHSA1, AIDA, AK2, AKIRIN2, AKT3, ALCAM, ALDH18A1, ALPG, AMZ2, ANGEL2, ANKH, ANKRD46, ANKRD6, ANKS1A, ANKS6, ANXA2, ANXA2R, ANXA5, ANXA6, AOX1, AP1S2, AP3B1, AP3S1,
AP5M1, APCDD1L, APLP2, APOBEC3D, APP, APPL2, APRT, ARCN1, ARF1, ARF4, ARFGEF1, ARHGAP22, ARHGAP28, ARHGEF10, ARHGEF2, ARL10, ARMCX2, ARPC5, ARPP21, ARSH, ART3, ARTN, ARV1, ASAH1, ASAP1,
ASCC3, ASH1L, ASPH, ATAD2, ATF6, ATF6B, ATG5, ATL3, ATP10A, ATP1B3, ATP2B3, ATP2C1, ATP5F1A, ATP5F1C, ATP5F1E, ATP5MC1, ATP5MG, ATP5MK, ATP5PD, ATP6V0B, ATP6V1C1, AUTS2, AZIN1, B2M, B3GAT3,
B4GALT3, B4GALT6, B4GAT1, BAG2, BAG3, BAG6, BCAP31, BCL11B, BCL9L, BGN, BIN3, BIRC2, BLZF1, BMF, BMS1, BNC2, BNIP3L, BOP1, BPNT2, BRD2, BRF2, BTF3L4, BTG2, BTN3A2, BTN3A3,
C12orf75, C1orf198, C1QBP, C21orf91, C2orf81, C6orf120, C6orf62, C6orf89, C8orf33, C8orf48, C9orf72, CA2, CA3, CA4, CABP7, CACNA1G, CACNA2D4, CACUL1, CACYBP, CADM1, CADM3, CADPS, CALCOCO2, CALD1, CALM2,
CALR, CAMLG, CANT1, CAPN2, CAPRIN1, CARD16, CARMIL2, CASP7, CASZ1, CBLN1, CBR1, CCAR2, CCDC125, CCDC144A, CCDC167, CCDC181, CCDC33, CCDC34, CCDC47, CCDC6, CCDC60, CCDC90B, CCNC, CCND3, CCNG1,
CCNI, CCNY, CCT2, CCT3, CCT4, CCT5, CCT6A, CCT7, CCT8, CD164, CD24, CD274, CD40, CD55, CD63, CD99, CDC40, CDC73, CDCA7L, CDH24, CDHR1, CDKAL1, CDKN1C, CENPV, CEP126,
CEP15, CEP170, CEPT1, CER1, CERS2, CES1, CFAP206, CFAP36, CFAP46, CFHR3, CHD3, CHGA, CHMP2B, CHMP7, CHODL, CHRM2, CHRM3, CHRNA4, CHST1, CHSY3, CIB1, CITED4, CLDND1, CLIC1, CLINT1,
CLN5, CLNS1A, CLTA, CLVS1, CMSS1, CNGA2, CNIH1, CNIH4, CNNM4, CNOT7, CNPY3, CNRIP1, CNTFR, COBL, COL27A1, COPA, COPB1, COPB2, COPG1, COPS3, COPS5, COPZ1, COQ8A, COX20, COX5B,
COX6C, COX7A2, COX7C, CPNE3, CRABP2, CREBL2, CREG1, CRIP3, CRK, CRTAP, CRYZ, CSE1L, CSNK2B, CTBS, CTNNA1, CTNNBL1, CTR9, CTSB, CYB561, CYP39A1, CYRIB, DACH1, DAD1, DARS1, DARS2,
DAZAP2, DBI, DCAF13, DCAF6, DCAF8, DCBLD2, DCTN4, DCTN6, DDOST, DDX10, DDX3Y, DDX42, DDX50, DDX56, DECR1, DEDD, DEFB1, DEK, DENND1A, DENND6B, DERL1, DESI2, DGAT1, DGAT2, DGKI,
DHFR, DHX9, DIAPH1, DIRAS2, DISC1, DLGAP3, DMAP1, DMD, DNAAF5, DNAJA1, DNAJB11, DNAJC1, DNAJC15, DNMT3B, DOCK11, DPAGT1, DPM3, DPY19L4, DPYD, DPYSL2, DRAM2, DRAXIN, DSCC1, DSG2, DSPP,
DSTN, DUSP10, DYDC2, DYNC2LI1, DYRK3, E2F3, E2F5, EBNA1BP2, EBPL, ECHDC1, ECI2, ECPAS, EEF1A1, EEF1D, EGFL7, EIF2A, EIF2S3, EIF3A, EIF3D, EIF3E, EIF3H, EIF3I, EIF3J, EIF3M, EIF4A1,
EIF4A2, EIF4A3, EIF4B, EIF5AL1, ELAC2, ELFN1, ELK4, ELMO1, ELOVL2, ELOVL5, ELP2, ELP3, ELP5, EMB, EMC2, EMP2, ENAH, ENDOV, ENO1, ENPP5, ENTPD2, ENY2, EPAS1, EPHB6, EPHX1,
EPRS1, ERAP1, ERC2, ERGIC3, ERLIN2, ERN1, ESX1, ETFA, EVC, EXOC2, EXOC5, EXOSC4, EYA2, EYA4, EZR, F12, F8A2, F8A3, FABP5, FADS2, FAM124A, FAM135A, FAM135B, FAM13B, FAM162A,
FAM180A, FAM20B, FAM8A1, FAM91A1, FARSA, FAU, FBL, FBXL4, FBXO25, FBXO28, FBXO30, FCER2, FDFT1, FDPS, FECH, FER1L6, FGF11, FGGY, FHIP2B, FILIP1L, FKBP1A, FKBP4, FLCN, FLNA, FLVCR2,
FMN2, FNDC10, FNTA, FOLR2, FOXO6, FRA10AC1, FRMPD1, FST, FTL, FXR1, FXYD2, FZD6, FZD7, FZD9, G3BP1, GAA, GABARAP, GABARAPL1, GABRA5, GABRB3, GADD45A, GALK1, GALNT12, GALNT15, GALNT2,
GALNTL6, GAMT, GANAB, GART, GAS7, GATA6, GBA1, GCLC, GDI2, GEMIN4, GFUS, GGH, GID4, GINM1, GINS4, GLDN, GLO1, GLRX3, GNB4, GNG10, GNG5, GNL3, GNPAT, GOLGA4, GOLGA7,
GOLIM4, GOLT1B, GPAA1, GPR158, GPR15LG, GPR176, GPRC5B, GPSM3, GPX1, GRAMD1B, GRB2, GRID1, GRIK3, GRIN2B, GRINA, GRM7, GRN, GRSF1, GSR, GSTO1, GSTP1, GSTT2B, GTF2E2, GTF2F2, GTF3A,
GTPBP4, GUCA1ANB-GUCA1A, GUK1, H2AC25, HACD1, HADHB, HBP1, HDAC2, HDDC2, HDGF, HEATR5A, HEATR6, HENMT1, HERPUD1, HEXB, HEY1, HINT1, HLX, HM13, HMBOX1, HMGA1, HMGN3, HMGN4, HMMR, HNRNPF,
HNRNPU, HOOK3, HORMAD1, HOXC10, HOXC11, HOXC4, HOXC8, HPGD, HR, HSD17B4, HSDL2, HSF1, HSF2, HSP90AA1, HSP90AB1, HSP90B1, HSPA1B, HSPA4, HSPA5, HSPA8, HSPA9, HSPB1, HSPB8, HSPD1, HSPE1,
HSPH1, HTR1A, HYCC1, HYOU1, IARS1, IARS2, IDE, IDH3A, IER5, IFT43, IGF1, IGF2R, IGSF9, IL18R1, IL6ST, ILF2, IMPA1, IMPDH2, IMPG2, INPP4A, INTS10, INTS7, INTS9, IP6K3, IPO5,
IPO7, IPO9, IQGAP1, IRAK1BP1, IRF2BPL, ISG20L2, ISLR2, ISOC1, ITPR3, ITPRIP, JADE2, JMJD6, JMY, JPH1, KARS1, KATNA1, KCNH1, KCNH6, KCNIP4, KCNJ3, KCNJ5, KCNJ8, KCNMA1, KCNN4, KCNQ3,
KCTD12, KCTD20, KCTD3, KDELR2, KDM1B, KIAA1671, KIF14, KIF1C, KIF21A, KIF21B, KIFAP3, KIFC2, KITLG, KLHDC3, KLHDC8A, KLHL12, KRTCAP2, KTN1, LAMC1, LAMTOR4, LAPTM4A, LAPTM4B, LARS1, LATS1, LDHA,
LDHB, LEPROTL1, LGALS12, LGALS3BP, LGALS7B, LHX2, LIMA1, LIMD2, LIN9, LMAN1, LMAN2, LMAN2L, LNPEP, LONP1, LONRF1, LOXL4, LPGAT1, LRATD1, LRATD2, LRBA, LRP1B, LRRC1, LRRC24, LRRC27, LRRC59,
LRRC63, LRTM2, LSAMP, LSM1, LSM2, LTAP1, LTBP4, LYPLA1, LYRM1, LYRM2, MAB21L1, MAB21L2, MAF1, MAGEA12, MAGEA3, MAGEA6, MAK16, MANF, MAP3K4, MARCHF11, MARVELD1, MBD3L2, MBNL1, MCF2L2, MCM4,
MDFI, MEF2D, MEOX2, MESP2, METTL13, METTL24, MFAP2, MFAP4, MGLL, MGST3, MIA3, MID1IP1, MKLN1, MLEC, MMAB, MMADHC, MMP1, MMP16, MOCS2, MOGAT1, MORF4L1, MORF4L2, MPC1, MPP7, MPZL1,
MRI1, MRPL13, MRPL15, MRPL17, MRPL18, MRPL24, MRPL37, MRPS18A, MRPS18B, MRPS23, MRPS27, MRPS35, MRTO4, MSI2, MSTO1, MTARC1, MTDH, MTFR1, MTREX, MXI1, MXRA5, MYBBP1A, MYC, MYCBP2, MYO10,
MYO18A, MYO3A, MYO6, MYOD1, NAA30, NAA38, NANOS1, NAP1L1, NAP1L2, NARS1, NAXE, NBEA, NBPF1, NCOA3, NCOA7, NCSTN, NDUFA2, NDUFA8, NDUFAF8, NDUFB5, NDUFB9, NECAB2, NEDD4L, NEIL2, NELFE,
NELL2, NEURL1, NFASC, NFATC1, NGEF, NHP2, NIT2, NKX3-1, NKX3-2, NLGN2, NLN, NME1, NME2, NME5, NME7, NMI, NMNAT2, NOC2L, NOL11, NOL4, NOL7, NOMO1, NOMO2, NOMO3, NPEPPS,
NPR2, NPS, NPW, NQO2, NR4A1AS, NRDC, NSD3, NSMAF, NSUN2, NT5C2, NT5DC1, NTAQ1, NTN5, NUCB1, NUCB2, NUDT16, NUP133, NUP37, NUP43, NUS1, OAZ1, OC90, OLFM1, OLFM2, OLFM3,
OPTN, OSBP, OTX1, OTX2, OXR1, P4HB, PACC1, PADI2, PAIP1, PALD1, PALMD, PAPOLA, PARK7, PARP1, PATJ, PAX4, PBK, PBX1, PCARE, PCBD1, PCCA, PCDH9, PCDHA4, PCDHB11, PCK2,
PCLO, PCM1, PCMT1, PCMTD1, PDCD1LG2, PDCD2, PDCD4, PDCD6, PDCD6IP, PDE2A, PDE4D, PDHA1, PDIA3, PDIA4, PDIA6, PDLIM3, PDZD2, PELO, PELP1, PER1, PEX19, PEX2, PEX5L, PFDN2, PFDN5,
PFDN6, PFKM, PFN1, PFN2, PGM1, PGM3, PHB1, PHC2, PHF23, PHKA1, PHLDA3, PI15, PIEZO1, PIPOX, PITPNC1, PITRM1, PJA2, PKN2, PLCL2, PLEC, PLEKHG4, PLK2, PLOD1, PLOD2, PLOD3,
PLP2, PLPBP, PLPP6, PLPPR1, PLSCR5, PM20D2, PMAIP1, PMEL, PNKD, POGK, POLG2, POLR1A, POLR1D, POLR1H, POLR2A, POLR2K, POLR3D, POPDC1, PORCN, PPA1, PPA2, PPIB, PPIL1, PPM1D, PPM1K,
PPP1CA, PPP1R11, PPP1R15B, PPP1R16A, PPP2CB, PPP2R2A, PPT1, PPY, PRAMEF12, PRAMEF26, PRCC, PRCP, PRDM13, PRDX1, PRDX3, PRDX4, PRDX5, PRELID1, PRELID3B, PREX1, PRG2, PRICKLE2, PRKCQ, PRKDC, PRMT5,
PRR5L, PRRC2C, PRTG, PSMA1, PSMA4, PSMA5, PSMA7, PSMB1, PSMB3, PSMB4, PSMB5, PSMB8, PSMC2, PSMC3, PSMC5, PSMD11, PSMD12, PSMD14, PSMD2, PSMD4, PSMD6, PTDSS1, PTER, PTGES3, PTGR3,
PTGS2, PTK2, PTK7, PTPMT1, PTPN13, PTPN2, PTPRF, PTRH2, PUF60, PUM3, PWP2, PYCR2, QKI, QPCT, QSOX1, R3HCC1, RAB18, RAB2A, RAB3C, RAB3GAP2, RAB6A, RABAC1, RABGAP1L, RACK1, RAD21,
RAD23B, RALGAPA2, RALGPS2, RANBP2, RAP1GAP, RAP1GDS1, RAPGEF5, RARA, RARS1, RARS2, RASGEF1B, RASGRF2, RB1CC1, RBBP4, RBIS, RCL1, RCOR2, RD3, REEP1, RGS10, RGS16, RGS6, RHOA, RIMBP2, RIMS2,
RIMS3, RIOK1, RIPK1, RIPPLY1, RNF145, RNF19A, RNF213, RNFT1, RNPEP, RO60, RPL10A, RPL11, RPL12, RPL13A, RPL14, RPL15, RPL17-C18orf32, RPL18, RPL18A, RPL21, RPL22, RPL22L1, RPL23, RPL23A, RPL26,
RPL27, RPL27A, RPL28, RPL29, RPL3, RPL30, RPL32, RPL34, RPL35, RPL35A, RPL38, RPL39, RPL41, RPL5, RPL6, RPL7, RPL7A, RPL7L1, RPL9, RPLP1, RPLP2, RPN1, RPN2, RPP21, RPRM,
RPRML, RPS10, RPS11, RPS12, RPS13, RPS14, RPS15A, RPS16, RPS17, RPS19, RPS20, RPS21, RPS23, RPS24, RPS25, RPS27, RPS27A, RPS28, RPS29, RPS3, RPS3A, RPS4Y1, RPS5, RPS6KC1, RPS7,
RPS8, RPS9, RRAGD, RRBP1, RRP12, RRP15, RSAD1, RSL24D1, RSU1, RUSC1, RYR1, S100A2, S100A6, SAMD11, SAMD9, SAR1A, SARAF, SAT2, SCAMP1, SCAMP3, SCCPDH, SCD, SCGB1D2, SCRIB, SDC2,
SDCBP, SDCCAG8, SDHC, SDHD, SDK2, SEC11A, SEC11C, SEC13, SEC14L2, SEC31A, SEC61A1, SEC63, SEH1L, SELENOF, SELENOH, SEM1, SEMA3F, SEMA6D, SERBP1, SERP1, SERPINF1, SERPINH1, SETD7, SF3B5, SFPQ,
SFTPA2, SFXN1, SGCD, SGK1, SH3BGRL3, SH3BP5L, SH3PXD2A, SH3PXD2B, SH3RF3, SHARPIN, SIPA1L2, SKIC3, SLC13A4, SLC17A5, SLC19A1, SLC1A7, SLC25A1, SLC25A27, SLC25A37, SLC25A5, SLC29A1, SLC30A1, SLC30A5, SLC33A2, SLC35F3,
SLC38A10, SLC38A5, SLC39A11, SLC39A14, SLC39A6, SLC43A3, SLC44A1, SLC4A2, SLC52A2, SLC6A15, SLC6A5, SLC8A1, SLIT2, SLITRK4, SLTM, SMAD9, SMARCD3, SMG7, SMOC1, SMYD2, SMYD3, SNAP25, SNAP47, SND1, SNRNP40,
SNRNP48, SNRPB, SNRPC, SNUPN, SNX17, SNX2, SNX3, SNX9, SOAT1, SOD1, SORBS2, SPART, SPATS2, SPATS2L, SPCS1, SPON2, SPTSSA, SPX, SQLE, SQSTM1, SREBF1, SRMS, SRP9, SRPRA, SRPRB,
SRPX, SRSF3, SSB, SSBP3, SSR1, SSR2, SSR3, SSR4, SSTR2, SSX1, ST13, STAM2, STAT3, STIP1, STK38, STMP1, STRA6, STT3A, SUB1, SUCLG2, SUCO, SUMO2, SURF4, SUSD4, SV2C,
SYK, SYNCRIP, SYNGR2, SYNJ2, SYNM, SYT13, TAB2, TAF11, TAF11L11, TAF11L13, TAF11L14, TAF12, TAF1A, TAF9, TAGLN2, TALDO1, TARS1, TATDN1, TBC1D23, TBC1D8, TBCA, TBR1, TCEA1, TCEA3, TCEAL9,
TCP1, TDP2, TDRD15, TDRD5, TDRD6, TDRD7, TDRD9, TDRP, TEX264, TFAP2C, TFB2M, TG, TGFB3, THBS1, THBS3, THEM6, THOC1, THSD1, THSD7B, TIAL1, TIMM17A, TIMP2, TIPRL, TIRAP, TKT,
TLE2, TLN1, TLR5, TM2D2, TM9SF2, TM9SF3, TMCC2, TMCC3, TMCO1, TMED10, TMED2, TMED9, TMEM123, TMEM14A, TMEM14B, TMEM14C, TMEM167A, TMEM170B, TMEM183A, TMEM258, TMEM263, TMEM38B, TMEM59, TMEM63B, TMEM64,
TMEM65, TMEM67, TMEM68, TMEM9, TMPRSS4, TMX2, TNFRSF11A, TNFRSF1A, TNFRSF21, TNFSF15, TNKS, TNNI1, TNPO1, TOMM6, TOMM70, TOP1MT, TOR1AIP1, TOR1AIP2, TOR3A, TP53, TP53BP2, TPD52, TPM3, TPR, TRADD,
TRAM1, TRAM2, TRAPPC9, TRIM13, TRIM16, TRIM21, TRIM25, TRIM27, TRIM49, TRIM49B, TRIM51G, TRIM58, TRMT10C, TRMT112, TRMT9B, TSACC, TSG101, TSHZ1, TSNAX, TSPYL5, TSR1, TTC13, TTC17, TTC29, TTI2,
TTK, TTR, TUBB4A, TULP1, TVP23C-CDRT4, TXNDC5, TXNL4A, UAP1, UBE2B, UBE2D3, UBE2L6, UBE2QL1, UBE2T, UBE2V2, UBE2W, UBQLN4, UBR5, UBXN8, UCHL1, UCK2, UFC1, UFL1, UFM1, UGT3A2, UNC5D,
UQCRB, UQCRQ, URB2, USO1, USP14, USP18, USP21, USP25, USP48, UST, UTP18, UTP25, UTP6, VANGL2, VCF1, VDAC2, VDAC3, VIRMA, VMP1, VPS28, VPS36, VPS37A, VRK2, WASF1, WDR26,
WDR46, WFIKKN2, WRN, WRNIP1, WWC1, WWP1, XKR8, XPNPEP1, XPO5, XPO7, XRCC4, YBX1, YES1, YIF1A, YIPF5, YOD1, YTHDF3, YWHAE, YWHAZ, YY1AP1, ZBTB41, ZBTB9, ZC3H11A, ZC3HAV1, ZCCHC17,
ZDHHC16, ZFP36L2, ZFP41, ZFPM2, ZMAT3, ZNF32, ZNF365, ZNF395, ZNF407, ZNF488, ZNF496, ZNF622, ZNF672, ZNG1A, ZNHIT1, ZPR1

Decreased expression (1148):
AAMP, ABCC8, ABI2, ABL1, ABR, ABTB3, ACAD11, ACAP3, ACER3, ACIN1, ACKR3, ACTC1, ACTN2, ACTR1B, ACTR3B, ACVR1, ADAMTS10, ADAMTS13, ADAMTS18, ADAMTS4, ADARB2, ADCY1, ADD2, ADGRA3, ADGRB1,
ADGRB3, ADGRG1, ADGRL1, ADGRV1, AFAP1, AFDN, AFF1, AFF3, AGAP1, AGAP9, AGRN, AHDC1, AK8, AKAP8L, ALG10B, AMER2, AMER3, AMFR, AMOTL2, AMPD2, ANK3, ANKRD11, ANKRD13A, ANKRD18B, ANKS1B,
ANKZF1, ANO8, ANTXR2, APBA2, APCDD1, APOLD1, AREL1, ARHGAP23, ARHGAP33, ARHGAP35, ARHGEF10L, ARHGEF12, ARHGEF40, ARHGEF7, ARHGEF9, ARID1A, ARID4B, ARK2C, ARL4C, ARL4D, ARL6IP1, ARNT2, ARPP19, ARRB1, ARRDC4,
ASB1, ASIC1, ASNS, ASS1, ASTN2, ATCAY, ATF4, ATF5, ATF7IP, ATG4B, ATN1, ATP11A, ATP11C, ATP1A3, ATP2A1, ATP2B1, ATP6V0E2, ATP8A2, ATP9A, ATPAF1, ATRNL1, ATRX, ATXN2L, ATXN7L3B, B3GALT1,
B3GAT1, B4GALNT4, B4GALT5, BAG5, BARHL1, BASP1, BAZ1B, BAZ2B, BCAT1, BCL11A, BCL2L1, BCR, BEGAIN, BIRC6, BLACAT1, BLOC1S6, BMPR2, BOD1L1, BPTF, BRD1, BRD3, BRD4, BRD7, BRF1, BRIP1,
BRSK1, BRSK2, C14orf132, C1orf21, C22orf39, C3orf80, C4orf46, CAB39, CACNA1F, CACNA1H, CACNA2D1, CACNG4, CADM4, CALB2, CAMK1D, CAMK2B, CAMK2N1, CAMK4, CAMKK2, CAMKV, CAMSAP1, CASD1, CASP3, CASTOR2, CBLN2,
CBX5, CCDC136, CCDC150, CCDC154, CCND2, CD151, CD2BP2, CD84, CD9, CDC42EP1, CDC42EP3, CDH18, CDIP1, CDK5R1, CDK6, CDKN1B, CDKN2C, CDS2, CEACAM21, CEBPG, CECR2, CELF2, CELF3, CELF4, CELSR3,
CENPE, CENPU, CEP128, CEP170B, CERK, CFH, CHD6, CHGB, CHML, CHST8, CHTF18, CIC, CIRBP, CKAP2L, CKB, CLASP1, CLASP2, CLASRP, CLCN3, CLCN4, CLEC4G, CLIP1, CLIP2, CMPK1, CNN3,
CNOT1, CNOT9, CNTNAP2, COG8, COL26A1, COL6A1, COL6A2, CORO2B, CPE, CPLX2, CPLX3, CPSF4, CPT1B, CRACD, CRAMP1, CRAT, CREB1, CREBBP, CRKL, CRMP1, CRTAC1, CRTC3, CRX, CS, CSK,
CSNK1E, CSRNP3, CSRP2, CTBP1, CTDSPL2, CTNND2, CUL3, CUX2, CXXC5, CYLD, CYP7B1, DAPK1, DBF4B, DBX1, DCAF5, DCAF7, DCC, DCLK1, DCP2, DCTN5, DCX, DDIT4, DDR1, DDX1, DDX11,
DDX17, DDX23, DDX24, DDX39A, DDX3X, DDX5, DGKB, DGKD, DHCR24, DHDDS, DHRS7, DICER1, DIDO1, DIP2B, DIPK2A, DIRAS1, DIS3L2, DISP2, DLGAP1, DNAAF3, DNAJA4, DNAJB5, DNAJC5, DNM1, DNMT1,
DNMT3A, DOCK4, DOK1, DOK6, DOT1L, DPP6, DPY19L1, DPYSL3, DPYSL4, DPYSL5, DSCAM, DTX1, DUSP16, DUSP3, DUSP8, DYNC1H1, DYNC1LI2, E2F1, EBF4, EDIL3, EEA1, EFCAB14, EFNB1, EFS, EGFLAM,
EGR1, EIF1, EIF3C, ELAVL1, ELAVL3, ELAVL4, EME2, EN2, ENC1, ENO2, ENOX2, ENTHD1, EOMES, EP400, EPHA4, EPHA7, EPHA8, EPM2AIP1, EPN1, ERBB2, ERBB4, ERC1, ERLN, ESRRG, EVI5L,
EVL, EXO1, EXOSC6, EZH2, FAM107B, FAM117B, FAM131B, FAM149A, FAM168B, FAM171A2, FAM171B, FAM193A, FAM20C, FANCA, FBLN1, FBRSL1, FBXL20, FBXO11, FBXO21, FBXW8, FGD4, FGFBP3, FKBP8, FLG, FLNC,
FMNL2, FMNL3, FNIP2, FOS, FOXE3, FOXM1, FOXN3, FOXN4, FREM2, FRMD4B, FRMPD3, FSTL1, FSTL5, FXYD6-FXYD2, FYN, FZD1, GAB2, GABRA1, GABRB2, GABRG2, GADD45G, GALNT14, GALNT9, GAP43, GAS2L3,
GDAP1L1, GDI1, GFRA1, GGPS1, GIGYF2, GINS2, GJD2, GLCCI1, GLP1R, GNAO1, GNAQ, GNB3, GOLGA8A, GOLGA8B, GOLM1, GPC1, GPC2, GPHN, GPM6A, GPR12, GPR137C, GPRIN3, GPSM1, GPT2, GRAMD4,
GREB1, GRIA1, GRIA2, GRIK1, GRIK5, GRK3, GRM8, GSE1, GSG1L, GSK3B, GTF2I, GTPBP1, GTSE1, GUCY1A2, H2AZ2, H2BC21, HACD3, HAPSTR1, HAUS3, HCN2, HDAC9, HDGFL3, HDLBP, HEATR1, HECTD4,
HECW2, HERC1, HERC2, HES6, HEXIM1, HIP1R, HIPK2, HMGB2, HMGB3, HMGN1, HMX1, HNRNPA3, HNRNPAB, HNRNPUL1, HNRNPUL2, HOMER2, HOOK2, HOXA10, HOXA3, HOXA9, HPCAL1, HPS4, HRH3, HRK, HSPA12A,
HUNK, IDH2, IGDCC3, IGDCC4, IGFBPL1, IGSF21, IGSF9B, ILF3, INA, INAFM2, ING5, INO80D, INPP5F, INSM1, INSM2, INTS1, INTS15, IQCJ-SCHIP1, IQCN, IRF2BP2, IRGQ, IRS1, ISYNA1, JADE1, JUND,
JUP, KATNB1, KBTBD11, KBTBD2, KCNA5, KCNB1, KCNC2, KCND3, KCNJ2, KCNK3, KCNK5, KCNQ2, KCTD10, KDM2B, KDM4B, KDM5C, KHSRP, KIAA1549L, KIDINS220, KIF1A, KIF1B, KIF5C, KIT, KLC1, KLF12,
KLF7, KLHL42, KMT2A, KMT2C, KMT2D, KMT2E, KSR1, LANCL1, LANCL2, LBX1, LDB2, LDLR, LENG8, LGALS8, LGALSL, LGI2, LHX4, LHX9, LIMCH1, LMBR1, LMNB2, LMO3, LMTK1, LOC102724560, LPAR2,
LPCAT1, LRP3, LRRC4B, LRRC7, LRRN3, LSM8, LTBP1, LUC7L, LYST, LZTS1, LZTS3, MACF1, MACROH2A2, MAGI3, MAML2, MAN2A2, MAP3K13, MAP4K4, MAP6, MAPK11, MAPK1IP1L, MAPK6, MAPK7, MAPK8IP3, MAPRE2,
MAPT, MARK4, MAST2, MATCAP1, MAU2, MBD4, MBD6, MBTPS1, MBTPS2, MCM5, MCM7, MDGA1, MDK, MECP2, MED12, MED13L, MEGF8, MEIS3, METAP2, MEX3D, MFNG, MGAT5, MIB1, MICAL3, MIDEAS,
MIDN, MKI67, MKNK1, MLLT6, MOB3C, MORC2, MPIG6B, MPP2, MPP3, MPST, MRGPRF, MRPS6, MSI1, MSL1, MSL3B, MSLN, MTA1, MTAP, MTCL2, MTHFD2, MTMR3, MTR, MTSS1, MTSS2, MTURN,
MTUS1, MVB12B, MXD1, MXD4, MYBL2, MYH9, MYO1B, MYO5A, NAA16, NAB1, NACAD, NACC1, NAPSA, NBAS, NCAM2, NCAN, NCAPD2, NCAPH2, NCKAP5L, NCOA1, NCOR2, NCS1, NDRG2, NDST1, NDUFA10,
NDUFAB1, NDUFS1, NECTIN1, NETO2, NEUROD1, NEUROD4, NEUROG1, NEUROG2, NEXMIF, NF1, NFIA, NFIX, NHLH1, NHLH2, NHSL1, NID2, NIPA1, NKAIN3, NKD2, NKIRAS2, NKX6-1, NLGN4X, NLK, NNAT, NOL4L,
NOPCHAP1, NOVA2, NRIP1, NRN1, NSD2, NSG1, NSG2, NSUN4, NT5DC3, NTF3, NTRK2, NTRK3, NUDT21, NUDT4, NUSAP1, NWD2, NXN, NYAP2, OBSL1, OGA, OGT, ONECUT2, OTOA, OTUD4, PABPN1,
PAG1, PAK4, PALLD, PARP2, PAXBP1, PCBP2, PCBP4, PCDH17, PCDHB3, PCDHB9, PCDHGA5, PCDHGB7, PCGF3, PCNX1, PDE1C, PDPR, PDXP, PDZD4, PEBP1, PEDS1, PEG10, PELI2, PER2, PFKFB3, PGAP1,
PHACTR1, PHACTR2, PHF14, PHF19, PHF2, PHF21B, PHLDA1, PHTF2, PIAS1, PIK3R3, PIM3, PIP4K2B, PJA1, PKD1, PKM, PKMYT1, PLAGL1, PLBD2, PLCB1, PLCG1, PLCH2, PLEKHM3, PLK4, PLPPR3, PLPPR4,
PLXNA1, PNMA1, PODN, POGZ, POLD1, POLE, POLR2E, POM121, POTEF, PPDPF, PPFIA3, PPL, PPM1A, PPP1CC, PPP3CA, PPP4R3A, PRC1, PRDM8, PRKAG2, PRKAR1B, PRKAR2B, PRKD3, PRKX, PRL, PRNP,
PROC, PRR11, PRR14, PRRC2B, PRRT2, PRSS12, PSIP1, PTBP2, PTEN, PTGFRN, PTMS, PTN, PTPN11, PTPN21, PTPRN2, PTPRS, PUM2, QTMAN, R3HDM2, RAB11FIP4, RAB30, RAB6B, RAB8A, RACGAP1, RAD51AP1,
RAI14, RALYL, RAPGEF1, RAPGEF2, RAPGEFL1, RAPH1, RASAL1, RASSF2, RBAK-RBAKDN, RBFOX2, RBFOX3, RBM3, RBM33, RBM34, RBPJ, RCAN1, REC8, RELN, REPIN1, REV3L, RGMB, RGS17, RGS7, RHBDL3, RHOB,
RIMKLB, RIOX1, RND3, RNF144A, RNF157, RNF185, RNF38, RNPS1, ROBO1, ROBO3, ROCK2, ROGDI, RPGRIP1, RPS6KB1, RPS6KL1, RPSA2, RREB1, RRM2, RSKR, RTF1, RTL6, RTN1, RYR2, SACS, SAE1,
SAMD14, SARM1, SBF1, SBK1, SCAF1, SCAI, SCAMP5, SCG2, SCN3B, SCYL2, SEMA3B, SEMA4C, SEPTIN2, SEPTIN3, SEPTIN6, SEPTIN8, SERPING1, SESTD1, SETBP1, SETD1A, SETX, SEZ6L, SF3A2, SGTA, SH2B1,
SH3BP4, SH3GL3, SHANK1, SHANK2, SHC2, SHC3, SHD, SHF, SHISAL1, SHMT2, SIN3A, SIN3B, SINHCAF, SIPA1L1, SIPA1L3, SIX6, SKA2, SLAIN1, SLC16A7, SLC17A6, SLC1A2, SLC25A23, SLC25A29, SLC25A6, SLC29A4,
SLC2A1, SLC30A3, SLC35E3, SLC38A1, SLC39A13-AS1, SLC5A3, SLC6A1, SLC6A3, SLC6A8, SLC7A1, SLCO2A1, SLCO5A1, SLITRK1, SLITRK5, SMAD1, SMARCA4, SMARCE1, SMC1A, SMG1, SMIM29, SMPD3, SMPD4, SNCAIP, SNRNP200, SNRNP70,
SNX30, SOCS4, SON, SORCS2, SOX11, SP6, SPAG5, SPAG9, SPATA13, SPATA20, SPATA31H1, SPECC1, SPEG, SPINT2, SPOCK1, SPOCK2, SPON1, SPTAN1, SPTBN1, SREBF2, SRGAP2, SRRM2, SRRM4, SSH1, ST18,
ST6GAL1, ST6GALNAC5, ST8SIA2, ST8SIA3, STAT5B, STC2, STIL, STIM2, STK17A, STK25, STK38L, STK39, STMN1, STMN3, STOX2, STXBP1, SUGP2, SULF2, SUMO1, SUN2, SUPT16H, SUPT6H, SV2B, SYCP2, SYNE2,
SYNGR1, SYP, SYT12, SYT6, TAC4, TACC3, TAF1C, TAGLN3, TANC2, TAOK1, TAPT1, TARBP1, TAS2R31, TBC1D1, TBC1D16, TBC1D2B, TBC1D5, TBC1D9, TBCE, TBX15, TBX2, TCAF1, TCF7L2, TECPR1, TELO2,
TENM1, TENM4, TERF1, TERF2IP, TET3, TFCP2, TGFBI, TGFBR1, THAP4, THSD7A, TIAM1, TICRR, TIGAR, TIMELESS, TLN2, TMEM114, TMEM132B, TMEM175, TMEM233, TMEM240, TMEM97, TMOD2, TMPO, TMTC2, TMTC4,
TMX4, TNFRSF13C, TNIK, TNPO2, TNRC18, TNRC6B, TOMM20, TOP2A, TOP2B, TP53I11, TP53INP2, TRAF7, TRAK2, TRIB2, TRIM2, TRIM44, TRIM9, TRIO, TRIP12, TRMU, TROAP, TSC1, TSHR, TSHZ3, TSPAN3,
TSPAN5, TSPAN9, TTBK2, TTC3, TTYH3, TUB, TUBB2B, TUBB3, TUBB4B, TUBGCP4, TUG1, TXNDC16, TXNIP, UBC, UBE2E3, UBE2I, UBE2K, UBE2R2, UBE3A, UBQLN2, UCP2, UHRF1, ULK1, ULK2, ULK3,
UNC119, UNC5A, UNC79, UNCX, UPF1, USP35, USP37, USP46, USP5, USP9X, VAT1L, VMA21, VPS26B, VPS4A, VSTM2A, VSTM2B, VSX2, VWA5A, VWA7, VWF, WASF3, WBP11, WDFY1, WDFY3, WIZ,
WNK2, WSCD2, XRCC2, XRCC5, YARS1, YLPM1, YPEL1, YPEL2, YWHAG, ZBTB38, ZC3H7B, ZC4H2, ZCCHC14, ZDHHC22, ZEB2, ZFHX3, ZFHX4, ZFTA, ZIC1, ZIC4, ZIK1, ZKSCAN1, ZKSCAN2, ZKSCAN7, ZMIZ1,
ZNF134, ZNF180, ZNF219, ZNF229, ZNF25, ZNF253, ZNF268, ZNF300, ZNF302, ZNF316, ZNF331, ZNF333, ZNF382, ZNF385A, ZNF385B, ZNF423, ZNF426, ZNF431, ZNF445, ZNF462, ZNF470, ZNF506, ZNF512, ZNF559, ZNF616,
ZNF618, ZNF629, ZNF664, ZNF681, ZNF710, ZNF714, ZNF717, ZNF718, ZNF727, ZNF730, ZNF737, ZNF764, ZNF772, ZNF776, ZNF83, ZNF84, ZNF891, ZNF91, ZNF92, ZXDA, ZXDB, ZYG11B, ZYX

Study: GSE115542
Link: https://rummageo.com/term-search?q=GSE115542
